Fostamatinib (disodium hexahydrate)_A-172
Homo sapiens, Harmonizome dataset Tahoe Therapeutics Tahoe 100M Perturbation Atlas

Fostamatinib (disodium hexahydrate) perturbation in A-172 cell line (Tahoe Therapeutics)

Set type: drug perturbation
Association: gene-drug perturbation associations by differential expression of gene following drug perturbation
Measurement: gene expression by RNA-seq

Increased expression (100):
- KCNMA1 (potassium calcium-activated channel subfamily M alpha 1)
- FNDC3B (fibronectin type III domain containing 3B)
- GPC6 (glypican 6)
- BNIP3L (BCL2 interacting protein 3 like)
- FTH1 (ferritin heavy chain 1)
- STC1 (stanniocalcin 1)
- SPARC (secreted protein acidic and cysteine rich)
- SERPINE1 (serpin family E member 1)
- NDRG1 (N-myc downstream regulated 1)
- DLG1 (discs large MAGUK scaffold protein 1)
- DPYSL3 (dihydropyrimidinase like 3)
- SBF2 (SET binding factor 2)
- PRELID2 (PRELI domain containing 2)
- FLNB (filamin B)
- SQSTM1 (sequestosome 1)
- SLC25A37 (solute carrier family 25 member 37)
- CYLD (CYLD lysine 63 deubiquitinase)
- TNIP1 (TNFAIP3 interacting protein 1)
- SETD5 (SET domain containing 5)
- SOD2 (superoxide dismutase 2)
- AUTS2 (activator of transcription and developmental regulator AUTS2)
- ATP13A3 (ATPase 13A3)
- OGA (O-GlcNAcase)
- P4HA1 (prolyl 4-hydroxylase subunit alpha 1)
- NHS (NHS actin remodeling regulator)
- FBN1 (fibrillin 1)
- ZFP36L1 (ZFP36 like 1 zinc finger CCCH-type)
- FNIP1 (folliculin interacting protein 1)
- FMNL2 (formin like 2)
- TNFRSF10B (TNF receptor superfamily member 10b)
- SLC22A23 (solute carrier family 22 member 23)
- RICTOR (RPTOR independent companion of MTOR complex 2)
- HELZ (helicase with zinc finger)
- PSD3 (pleckstrin and Sec7 domain containing 3)
- OPTN (optineurin)
- AGPAT5 (1-acylglycerol-3-phosphate O-acyltransferase 5)
- MXI1 (MAX interactor 1, dimerization protein)
- NAMPT (nicotinamide phosphoribosyltransferase)
- ESYT2 (extended synaptotagmin 2)
- MBNL2 (muscleblind like splicing regulator 2)
- UBC (ubiquitin C)
- ABCA1 (ATP binding cassette subfamily A member 1)
- ELL2 (elongation factor for RNA polymerase II 2)
- NT5C2 (5'-nucleotidase, cytosolic II)
- DTNA (dystrobrevin alpha)
- ATXN1 (ataxin 1)
- SSBP2 (single stranded DNA binding protein 2)
- AKT3 (AKT serine/threonine kinase 3)
- SDK1 (sidekick cell adhesion molecule 1)
- MLLT10 (MLLT10 histone lysine methyltransferase DOT1L cofactor)
- DCAF6 (DDB1 and CUL4 associated factor 6)
- SEPTIN9 (septin 9)
- SLC41A2 (solute carrier family 41 member 2)
- PDK3 (pyruvate dehydrogenase kinase 3)
- ADAM17 (ADAM metallopeptidase domain 17)
- ARL15 (ARF like GTPase 15)
- SOX9 (SRY-box transcription factor 9)
- WTAP (WT1 associated protein)
- ARRDC3 (arrestin domain containing 3)
- LUC7L3 (LUC7 like 3 pre-mRNA splicing factor)
- C1D (C1D nuclear receptor corepressor)
- RHOBTB3 (Rho related BTB domain containing 3)
- NGLY1 (N-glycanase 1)
- WDFY1 (WD repeat and FYVE domain containing 1)
- ARFGEF3 (ARFGEF family member 3)
- TMOD1 (tropomodulin 1)
- SLC6A6 (solute carrier family 6 member 6)
- C1GALT1 (core 1 synthase, glycoprotein-N-acetylgalactosamine 3-beta-galactosyltransferase 1)
- SERPINE2 (serpin family E member 2)
- KMT2E (lysine methyltransferase 2E (inactive))
- YWHAQ (tyrosine 3-monooxygenase/tryptophan 5-monooxygenase activation protein theta)
- FOSL1 (FOS like 1, AP-1 transcription factor subunit)
- ANK2 (ankyrin 2)
- NAV2 (neuron navigator 2)
- HIVEP2 (HIVEP zinc finger 2)
- CNNM2 (cyclin and CBS domain divalent metal cation transport mediator 2)
- CLU (clusterin)
- ZNRF1 (zinc and ring finger 1)
- KIFAP3 (kinesin associated protein 3)
- KIAA1217 (KIAA1217)
- RNMT (RNA guanine-7 methyltransferase)
- FAM219A (family with sequence similarity 219 member A)
- FBXL7 (F-box and leucine rich repeat protein 7)
- CDK18 (cyclin dependent kinase 18)
- TMTC2 (transmembrane O-mannosyltransferase targeting cadherins 2)
- MEF2A (myocyte enhancer factor 2A)
- UBR2 (ubiquitin protein ligase E3 component n-recognin 2)
- TRPM7 (transient receptor potential cation channel subfamily M member 7)
- ZMIZ1 (zinc finger MIZ-type containing 1)
- LPCAT2 (lysophosphatidylcholine acyltransferase 2)
- UBA6 (ubiquitin like modifier activating enzyme 6)
- YEATS2 (YEATS domain containing 2)
- PCGF5 (polycomb group ring finger 5)
- UGCG (UDP-glucose ceramide glucosyltransferase)
- MT2A (metallothionein 2A)
- RFX2 (regulatory factor X2)
- AFF3 (ALF transcription elongation factor 3)
- SMG1 (SMG1 nonsense mediated mRNA decay associated PI3K related kinase)
- LRRC49 (leucine rich repeat containing 49)
- FHIP1A (FHF complex subunit HOOK interacting protein 1A)

Decreased expression (100):
VIM, IGFBP3, ADAMTS6, TMSB10, CDH13, AKAP12, FN1, KCNQ5, MAP1B, COL5A1, HSP90B1, HSPA5, ABI3BP, TPM4, AHNAK, CANX, LOX, PLAT, PODXL, S100A6, S100A10, SLC38A1, PRSS23, CSTB, ZC3HAV1,
SLC39A11, CACNA2D3, SAMD9, ASPH, SUCNR1, HSP90AB1, NAV1, EGFR, IFIT3, IFIT2, DIRAS3, LDHA, LMNA, CCND1, MACF1, RRBP1, RIGI, CAVIN1, ABL2, DGKG, SORBS2, LOC112694756, LRRFIP1, FLT1, SH3KBP1,
CALR, TMSB4X, HNRNPA2B1, TAGLN2, CALM2, RSAD2, LRRC17, EFNA5, DCLK2, TFPI, SEPTIN7, PLXNA2, HLA-B, CENPF, PKM, LAMC1, S100A11, RPS6KA2, IL7R, THBS2, CYTH3, S100A4, SPDL1, RABGEF1, ARPC2,
SMC4, ITGA3, MX2, TPM1, COL5A2, DKK3, MAP4K4, CALM1, TUBB4B, CD59, SEMA5A, FRMD4A, FSTL1, ALCAM, PRRC2C, KPNB1, OASL, IFI16, BZW1, HSP90AA1, ENO1, PDIA3, PTPN14, AHNAK2, YWHAB
